Organism: Mus musculus
Source: Enrichr library RummaGEO DrugPerturbations 2025
Set type: genes differentially expressed after treatment with a drug or compound
Resource: https://rummageo.com/

Up-regulated or higher (1551):
Ints2, Sptssb, Itgb6, Cldn8, Ptdss2, Alx1, Slco4c1, Tinag, Tpd52, Wwtr1, Atp5if1, Snx1, Efcab12, Slc44a4, Folh1, Smtnl2, Steap2, Sav1, Tmem267, Asah2, Pygb, A4gnt, Clip2, Tfcp2l1, Cyp19a1,
Slc2a4, Dach1, Cachd1, Nopchap1, Anks6, Ccn2, Nbea, Plod2, Slc9a4, Phactr1, Stra6, Nfat5, Paqr5, Atp6v0d2, Bsnd, Oxgr1, Kcnd3, Kansl1l, Gp2, Six4, Chd3, Smtn, Trim16, Erich4, Cys1,
Whrn, Clcn5, Kcnc2, Plekha7, Arrdc1, Tns3, Fjx1, Ano3, Erich2, Artn, Folr1, Hoxb7, Scx, Slc26a7, Cldn4, Hoxb3, Prdx5, Cfap69, Npdc1, Snrnp70, Prr5, Sema3g, Klc2, Etv1, Dync2h1,
Calm3, Ltbp3, Malrd1, Slc12a6, Ubxn2a, Rgs11, Ak1, Spaca6, Tbc1d22b, Ptges, Fbxo7, Nphp1, Igfbp7, Smpdl3a, Tbc1d1, Pacc1, Slc25a4, Cul9, Sptan1, Ttn, Id4, Slc7a9, Xpnpep2, Frem2, Tbx10,
Gpx3, Prmt2, Itgav, Gata2, Hoxc6, Ccdc181, Ubxn2b, Irx1, Smcp, Tmem35a, Slc25a36, Zmym6, Ildr1, Ncoa3, Mcur1, Lad1, Syne4, Mapre2, Sv2a, Arl2bp, Pappa, Col4a2, Tmem174, Trib2, Amn,
Hoxb8, Fgfr1, Sdk1, Atp6v1d, Klc3, Mpv17l, Tpm1, Anxa11, Ctnnal1, Prps2, Katnal1, Tnk1, Dtx3, Agrn, Bmp4, Adamts16, Itga6, Ahcyl2, Cdkl1, Macrod2, Insrr, Nedd9, Mme, Robo3, Ghrhr,
Miox, Foxd1, Ddr1, Flt1, Slc5a2, Dab2, Ctbp2, Kcne1, Prkcz, Abcc4, Hoxc10, Aff1, Bckdk, Wdr35, Stau2, St6galnac2, Picalm, Snx7, Ralgapa1, Cldn7, Rflnb, Fam107a, Rcan3, Clip4, Foxc1,
G6pc3, Cxcl16, Fabp4, Pfkp, Tmbim4, ZNF7, Spint1, Tdrd5, Tmem169, Igf2r, B3galt2, Zc2hc1a, Efhd1, Ppargc1a, Hhatl, Vsig10, Arsb, Slc26a4, Tln2, Bbx, Galnt18, Ppp1r9b, Macf1, Flrt1, Ppic,
Kcnip2, B3galt5, Shroom4, Patz1, Plekhm2, Inpp5j, Cldn10, Lamc1, Npl, S100a11, Zmiz2, Tanc2, Lrrc1, Srrm2, Ano5, Gsn, Aggf1, Il17re, Slc35f3, Sytl2, Casz1, Hspg2, Arhgap1, Aldh1a3, Sap30,
Phyhipl, Sema4d, Tmem238l, Lrrc66, Boc, Guca2b, Cdc42se1, Dgkh, Cdhr2, Inha, Wscd2, Elovl7, C1qtnf12, Ggct, Agap1, Odad1, Tbc1d13, Tspan13, Hs6st2, Lpl, Mturn, Evc2, Med14, Slc52a3, Emcn,
Phldb1, Gys1, Fbxo40, Neurl4, Odc1, Nupr1, Oxct1, Mapt, Fmo1, Cx3cl1, Nampt, Atp6v1b2, Kif12, Lgmn, Mrtfa, Fhl1, Rhoc, Mogat1, Abca13, Hoxa7, Tacc2, Galnt1, Mcf2l, Tmem52, Mllt6,
Hcar1, Ccdc136, Cckar, Nudt19, Nisch, Rab3ip, Adcy6, Pde6a, Slc2a12, Bend5, Slc45a4, Gpr160, Tmem106a, Slc22a5, Myo15b, Fxyd2, Igf1r, Ripor1, Pip4k2c, Kctd1, Tmem64, Sim2, Lrp6, Lztr1, Tril,
Elf5, Zbtb4, Dzip1l, Tpm4, Gmpr, Myo3b, Trim7, Peds1, Slc4a9, Psat1, Plcg2, Ptpru, Rap1gap2, Iqsec2, Sccpdh, Lrrc19, Cpxm2, Kcnc3, Far1, Lancl3, Ahnak, Apela, Zfp106, Gper1, Ca9,
Vdac1, Vwa2, Glb1, Plekhd1, Klhl3, Sostdc1, Capg, Agtrap, Cd63, Gpx8, Pkm, Emx2, Lamc2, Slc67a1, Slc38a6, Slc52a2, Slc7a13, Dnal1, Mlec, Afap1l2, Map3k9, Slc22a6, Ksr2, Msi2, Fgfbp1,
Pou6f1, Cav2, Gcnt1, Stox2, Cdr2, Lrrc8b, Bicdl1, Tnfaip8, Khsrp, Sec14l3, Isyna1, Spp1, Aqp2, Cnnm1, Tet2, Zfp697, Pdk3, Pde7a, Ldhd, Dusp18, Mrs2, G6pdx, Plet1, Adap1, Stard8,
Mast2, Spire1, Slc22a8, Hoxd8, Acyp2, Atxn7l2, Slc41a1, Slc27a2, Tchh, Mtor, Fam117b, Gabbr1, Nt5e, Cuedc1, Kl, Rogdi, Lzts3, Akap12, Ephb2, Tmem45b, Rapgef3, Apol6, Kdg4, Tom1l2, Chdh,
Ntn1, Nrxn2, Timp2, Fam81a, Prrc2c, Rrad, Cda, Pls1, Tpk1, Fuca2, Cpne4, Abr, Erbin, Pbx1, Lctl, Tprn, Kcnj1, Tmem65, Samd9l, Grb10, Pcdh17, Scel, Lrp2, Cldn15, Celsr2,
Spats2l, Limch1, Crocc, Fa2h, Sh3tc1, Dync2li1, Cubn, Adora2b, Slit2, Ogn, Pals1, Ankrd12, Aqp3, Stk32a, Septin11, Hspb7, Hao2, Palm, Tmem178, Slc6a6, Ctdspl, Tmem231, D630045J12Rik, Col4a5, Slitrk6,
Rbm5, Slc14a2, Ank3, Vill, Cndp2, Tspan1, Dao, Hnrnph1, Tmem139, Tspan3, Slc6a19, Atp1b1, Patj, Mycbpap, Pcbp3, Bspry, Trpm7, Zbtb47, Epb41l1, Bpnt1, Mcoln3, Phactr2, Tmed6, Nox4, Avpr2,
Kcnk1, Hnf1b, Mfap3l, Scamp5, Scpep1, Treh, Rab11fip4, Clcn3, Sctr, Sipa1l1, Cpd, Sod3, Endod1, Pepd, Bnc2, Kcnj15, Depdc1b, Kank4, Lrba, Slc36a2, Hmcn2, Cmtm4, Gnpda1, Rnf208, Bicd1,
Glod5, Dgkg, Cck, Stxbp5l, Arhgap22, Dusp15, Col4a1, Ywhaz, Cfap300, Leng8, Cspg4, Pkia, Slc35e3, Ttc12, Sri, Dbn1, Abcc5, Dst, Cbx7, Prkcd, Pgr, Tspan8, Atp6v1b1, Slc30a2, Dnajc12,
Sdr39u1, Sall2, Dpep1, Rapsn, Hspa12a, Tmem245, Tmem117, Arhgap10, Adam15, Ccdc6, Trps1, Prepl, Esm1, Cd24a, Arnt2, Nktr, Fmnl3, B3gat2, Trpv4, Nkain1, Slc9d1, Klhdc1, Klhl14, Ehd4, Cfap36,
Myof, Matn4, Asb11, Uhmk1, Tgm7, Trpm6, Cyfip2, Egf, Pkd2, Pard6b, Lamb1, Slx4, TP53BP2, Zfp711, Rtn3, Glis1, Arl6, Tmem26, Galnt14, Rhpn1, Wwc2, Pik3ip1, Hoxa10, Gdpd3, Mprip,
Pbxip1, Zfp704, A4galt, Spink1, Tfap2b, Sntb2, Hnf4g, Slc19a1, Usp8, Lrrc52, Uaca, Gramd1b, Agpat1, St3gal6, Susd2, Trim44, Herc3, Aqp1, Slc29a3, Aebp1, Dync1li1, Crtap, Scnn1b, Slc4a4, Itga3,
Rps6ka6, Slc13a3, Emp1, Hmx2, Ptpn13, Spsb4, Zfp185, Map7, Gjb6, Ndrg3, Cdca7l, Nipal3, Cltrn, Slc17a1, Kcnh1, Fbxo44, Pkp3, Hoxd11, Kcnt1, Ca4, Crlf1, Arhgap24, Smim5, Acox3, Cyp4b1,
Slc25a12, Glg1, Tmprss2, Aqp7, Marchf9, Epcam, Ccdc141, Enah, Psca, Stpg1, Cndp1, Acadm, Lmo4, Atp2b4, Add3, C1qtnf3, Ipcef1, Nphs2, Dgkd, Col5a2, Arhgef38, Slc19a3, Pigq, Galnt11, Plekha6,
Cdkn1c, Gal3st1, Mtmr12, Adhfe1, Lmo7, Fmo2, Zfp618, Fmnl1, Cfd, Tdrd12, Rere, Shroom3, Tmed8, Nhlrc4, Bcat1, Wnt7b, Ugt8a, Ezr, Smim1, Gga2, Ttc28, Eml5, Hoxc11, Arhgef7, Wdr31,
Cd36, Arfgef3, Bcl7a, Krt5, Pdgfra, Adra2b, Prrg4, Slc5a1, Nuak2, Ninl, Lmtk2, Pkp4, Inava, Mgst3, Gnai1, Lrrcc1, Cryl1, Rnf38, Mtmr11, Reep5, Ccser1, Plekhb2, Rhov, Nf2, Cgnl1,
Hoxb6, Degs2, Osr2, Mep1a, Slc1a5, Krt80, Gls, Slc35a3, Kbtbd11, Cgref1, Kmt2a, Esrp1, Ap1m2, Stx3, Usp43, Lrpap1, Bdh2, Soat1, Wfdc2, Rgl1, Slc7a8, Tnfsf10, Arhgap32, Atn1, Rin2,
Adgrg4, Rad21, Nhsl2, Pkhd1, Slc35a4, Agps, Gprc5b, Clrn3, Sorl1, Nhs, Ctnna1, Spen, Eps8, Uap1l1, Hsd11b2, Ppp2r3a, Gng4, Kcng1, Cpt1b, Fmo4, Slc10a2, Piezo1, Myo1d, Hk1, Ano6,
Slc6a8, Cidea, Csrp1, Cers5, Slc17a3, Krt7, Ldaf1, Slc60a1, Ddx5, Gpr137b, Aspa, Syde1, Slc5a3, Rnf24, Mgat4a, Upk1a, Maf, Fmn1, Pawr, Hsd17b14, Rnf183, Cep250, Cbx6, Lhx1, Erich6b,
E2f5, Snx29, Slc23a2, Prss8, Ranbp3l, Nes, Cldn16, Timp3, Myo7b, Phc3, Gab2, Cobll1, Acta2, Parm1, Baz2b, Mmp13, Tbc1d19, Slc16a9, Cytip, Hoxc4, Zmynd10, Lmo1, Hoxd4, Idh2, Rnf212b,
Crat, Ace2, Sgsm2, Ehf, Ankib1, Mapk13, Mapk8ip1, Ccdc88c, Scg5, Vil1, Kdf1, Syt17, Gkap1, Trak2, Tchhl1, St8sia1, Mrc2, Wdfy1, Scnn1g, Git1, Smg1, Fzd1, Inpp5e, Itpr1, Spire2,
Clstn1, Afap1, Cyp1b1, Apobec2, Zc3h7b, Lrrc31, Slc67a2, Rab34, Vwa1, Slc6a20b, Cox6b2, Rap1gap, Neurl1a, Cttnbp2, Dctn1, Akr1b1, Notch3, S100g, Slc34a3, Marchf10, Rrm2b, Cldn19, Tulp3, Scnn1a, Hps5,
Pgam2, Slc6a18, Acss1, Ovol1, Ucp2, Idh3a, Kifap3, Plcl1, Def8, Tead1, Slc35f2, Nceh1, Prkar2b, Gpr179, Pth1r, Arl6ip1, Syt14, Sms, Tldc2, Hoxb5, Pmm1, Fam217a, Sypl2, Col4a6, Nherf4,
Msn, Cfap52, Ogdh, Cbl, KIAA1614, Vps8, Pnpla6, Prom2, Mllt11, Fundc2, Adig, Slc43a2, Ush1c, Slc16a4, Arhgef17, Cers6, Pakap, Med28, Espn, Zbed3, Guca2a, Zpld1, Cav1, Ptpn14, Samd12,
Trappc9, Tbx2, Pcolce, Il17rd, Tex9, Cds1, Asb9, Fam20b, Mecom, Map4k2, Gck, Myo1c, Cidec, Plau, Cldn2, Asb15, Arhgef2, Chst8, Cd34, Caskin2, Myo5c, Irx5, Mccc1, Eif4g3, Ifnlr1, Edn3,
Ldlrad3, Zmiz1, Mok, Hoxa11, Slc16a13, Slc18b1, Slc12a3, Klrg2, Sh3bgrl3, Nphp4, Pmepa1, Pax8, Smo, Gpm6a, Upk3a, Mtcl1, Npy, Cavin1, Cryz, Map3k15, Armc12, Lrrc8d, Tox3, Ankrd10, Anxa2,
Mapk8ip3, Slc28a1, Plp2, Scn4b, Flna, Tnfrsf21, Snx8, Ckb, Cfap65, Gprasp1, Tacstd2, Adipoq, Vnn1, Tfec, Ankrd13c, Muc1, Shd, Gde1, Eogt, Gata3, Radx, Col4a4, Gmfb, Fancd2os, Ppp1r1a,
TP63, Exoc6, Spmip3, Exoc3l4, Ucp3, Osbpl6, Tincr, Mgat3, Hoxb9, Frmpd1, Aldh6a1, Cd200, Eef1akmt3, Card10, Rab11fip3, Dmtn, Phc1, Rab5c, Large2, Ids, Adgrg1, Myom2, Slc23a3, Xpnpep1, Sema5a,
Dmxl1, Slc5a12, Ift122, Aplnr, Akr1a1, Baiap2l2, Arhgef16, Rbm11, Rbm39, Rhoq, Trpv5, Ankrd24, Ift57, Myh11, Slc3a1, App, Armh4, Thbs1, Myo5b, Arhgef28, Hoxa5, Cotl1, Nbeal2, Aoah, Rab27a,
Cdk16, Ankrd29, Arhgap27, Fstl3, St8sia6, Tmem207, Ubiad1, Ddx17, Ptger4, Fzr1, Fgf9, Tmem229a, Ttll10, Bmp6, Nme7, Slc22a17, Ndrg1, Fam151a, Slc48a1, Ivns1abp, Sfrp2, Podxl, Sfrp1, Tmem213, Atp1a1,
Rbm47, Slc3a2, Sgpp2, Gpx4, Fbxo10, Fbxl2, Tln1, Plat, Pdzd2, Aqp4, Ttc14, DEFB116, Slc1a1, Fzd6, Slc13a1, Mpp1, Tmem116, Lgals3, Cd2ap, Hus1, Tfap2a, Ackr3, Cnksr1, Ncs1, Agtpbp1,
Golga4, Ift56, Mertk, Irx2, Ebf1, Parp8, Tmem150c, Nccrp1, Mdm4, Chst11, Slc9a2, Lama3, Crim1, Chst7, Ccng1, Chd6, Bltp2, Add1, Kctd17, Slc8a1, Ago2, Zmym3, Fcamr, Emx1, Braf,
Tnn, Slc25a19, Pak1, Taf9b, L1cam, Scin, Aktip, Ccser2, Aqp6, Ankrd65, Slc27a1, Bbs1, Xylt1, Dusp9, Ppp1r16b, Vdr, Tshr, Chd9, Jam3, Slc22a13, Rab6b, Slc34a1, Enpp6, Myh10, Pigg,
Trim63, Sptbn1, Dglucy, Lgals12, Slc5a9, Acot9, Thsd7a, Cux1, Muc20, Itpkb, Rab11fip5, Marveld3, Ssx2ip, Sfxn3, Mapk4, Afap1l1, Fhod3, Erbb2, Veph1, Prr15l, Atp6v1g3, Ptpdc1, Phldb2, Cpm, Ccdc92,
Serpinh1, Mboat2, Bcl11b, Trabd2b, Igfbp3, Lmx1b, Plekha1, Mindy2, Clic1, Cyb561, Slc9a3, Bbs2, Slc25a51, Gng12, F2rl1, Evpl, Vcan, Svopl, Mfge8, Hoxc9, Col4a3, Immt, Dennd3, Bex3, Tmem52b,
Kctd12, Nqo1, Dnajc13, Sh3tc2, Tcn2, Idh3g, Hepacam2, Slco4a1, Vegfa, Abcc1, Ctxn3, Ntn4, Cyp2s1, Gltp, Calml4, P3h2, REN, Pde4c, P2rx5, Dip2a, Arg2, Ramp3, Fam171a1, Bmpr1b, Ptger3,
Stx7, Slc35b4, Retn, Cdh16, Dleu7, Srpk1, Arl8a, Tmc4, Lrrk2, Wasf3, Galc, Ybx2, Ralgapb, Specc1, Pak6, Spink8, Kidins220, Traf7, Htra1, Fads3, Tanc1, Manba, Gipc2, Wnk4, Chpt1,
Rbbp8, Sh3bp4, Acot6, Uncx, Ctbs, Tmem50b, Lypd2, Pyroxd2, Pdzk1ip1, Usp20, B4galnt3, LOC728743, Irx3, Cd164l2, Scube3, Esrrb, Slco3a1, Fbf1, Plscr2, Cftr, Ankrd16, Sypl1, Syne2, Mep1b, Nipsnap2,
Ccnd1, Mycbp2, Rabl6, Iqgap1, Foxi1, Mcoln2, Pdha1, Trpc1, Pgap4, Foxc2, Atp12a, Ezh1, Rtl5, Gas6, Glb1l, Selenom, Pter, Adra2a, Lurap1, Noct, Lrrn1, Psap, Ehd2, Slc44a2, Hoxb4,
Wnk1, ZNF184, Prss23, Umod, Otop1, Slc51b, Cyp27b1, Csrp2, Slc22a2, Abcg2, Cpeb1, Megf8, Pde1a, Osbpl5, Snn, Sestd1, Lypd6b, Fcho2, Atp6v1c2, Calb1, Tmem252, Itgb8, Clic5, Pnn, Snx31,
Cenpe, Vezf1, Kazn, Renbp, Dram1, Npnt, Cdsn, Wdfy3, CKMT1B, Bicc1, Acvr1b, Eid2, Hps3, Tnfsf15, Ano9, Miga1, Dlg5, Plin1, Aif1l, Sh3rf1, Rb1, Serinc3, Lama5, Palm3, Prpf39,
Cystm1, Map4k4, Scamp2, Atp1b2, Pdzrn3, Glb1l2, Rufy3, Rhcg, Dlat, Ldhb, Egfl6, Fut9, Trio, Epn3, Cryab, Map3k7cl, Zfp503, Napsa, Erlin2, Pi4ka, Slc5a8, Dock9, Aldoa, Enpp5, Gatm,
Glis3, Slc4a3, Tmem182, Enox1, Magi2, Ccdc107, Nabp1, Fbln5, Ppp1r1b, Tfcp2, Ampd3, Tmem72, S100a14, Pnisr, Hykk, Acy3, Myl9, Necap2, Actg1, Spata6, Rimkla, Myo6, Tmigd1, Ca2, Ca12,
Aco2, Kcnq1, Plpbp, Slc22a4, Esrrg, Sufu, Arhgap18, Ogt, Atp6v0a4, Clk1, Tmtc1, Mrps6, Prr35, Slc7a7, Phgdh, Slc25a35, Smim10l2a, Stk39, Ace, Mark2, Epb41l3, Pde1c, Kif16b, Unc119b, Galnt3,
Adgrf5, Atp11a, Pdzk1, Hoxd10, Src, Grina, Pik3r3, Plxdc2, Aak1, Sult2b1, Nxph4, Wls, Myo19, Atp10b, Golm2, Trp53bp1, Chst9, Casr, Stk32b, Ptger1, Phlda2, Papss1, Mvb12b, 4833439L19Rik, Misp,
Xpr1, Calml3, Sh2d4b, Plagl1, Tia1, Ggt1, Igfbp5, Hoxc5, Fermt1, Arrb1, Galns, Fat2, Lpar3, Olfm4, Slc18a1, Kcnj10, Dkk2, Sim1, Pip5k1b, Kcnj16, Hoxd3, Fut8, Srsf11, Zfp827, Dnah12,
B3gnt7, Evc, Tlcd5, Rragd, Fabp3, St14, Apbb2, Pou3f3, Atp6v0e2, Fzd4, Cep126, Atp4a, Pfn2, Hdac6, Fnbp1l, Myo9a, Gss, Rgcc, Arfip2, Sun1, Bmp7, Mab21l3, Snx6, Ppip5k1, Tns1,
Ptpn18, Tagln2, Slc5a11, Pvalb, Pgap6, Itga1, Sema3c, Klhdc9, Lratd2, Nt5dc2, Bcam, Drosha, Ca5b, Tmem61, Hdac7, Cyba, Pclo, Ppm1h, Adissp, Eeig2, Ncoa7, Tmem171, Glis2, Ptgfr, Slc6a15,
Wdr72, Spon1, Shisa4, Nus1, Slc12a2, Fxyd4, Srek1, Pax2, Slc4a1, Prdm16, Arhgef39, Ints6l, Cwh43, Pitx2, Sesn2, Nt5c2, Synpo, Hexb, Kitl, Gas2, Cdc42bpg, Hoxd9, Slc39a10, Nxph3, Sec14l1,
Vldlr, Sema3b, Atp6v1a, Ugt3a1, Cyp24a1, Wnt11, Prcp, Gcm2, Osbpl10, Usp54, Ascc1, Alpl, Zdhhc1, Osbpl3, Cep104, Sall3, Castor2, Vamp2, Gdf11, Mat2a, Hoxc8, Srcin1, Slc12a1, Nudt4, Rps6ka3

Down-regulated or lower (1515):
2900026A02Rik, A1cf, Aadac, Aard, Aars1, Abca1, Abcb11, Abcb6, Abcc3, Abcc6, Abcd2, Abcd3, Abcf3, Abcg5, Abcg8, Abhd15, Abhd17a, Ablim3, Acaa1a, Acaa2, Acad11, Acads, Acadvl, Acbd5, Ackr5,
Acox1, Acox2, Acp1, Acp5, Acsf2, Acsl1, Acsl5, Acsm1, Adam11, Adam23, Adamts13, Adamts7, ADH1C, Adh4, Adh5, Adh7, Adi1, Adipor2, Adk, Adra1b, Adrm1, Adss1, Adtrp, Afm, Afmid,
Agmat, Agmo, Agpat2, Agt, Agxt, Agxt2, Ahcy, Ahr, Ahsa1, Ahsg, Ak2, Ak3, Akap1, Akr1d1, Akt2, Alad, Alas2, Alb, Alcam, Aldh16a1, Aldh1b1, Aldh1l1, Aldh2, Aldh4a1, Aldh7a1,
Aldh8a1, Alg14, Als2, Ambp, Amdhd1, Amfr, Ang, Angptl3, Angptl6, Angptl8, Ank, Anks4b, Antxr2, Anxa6, Aox1, Ap3m1, Apcs, Apex1, Apoa1, Apoa2, Apoa4, Apoa5, Apob, Apoc1, Apoc2,
Apoc3, Apoc4, Apoe, Apof, Apoh, Apom, Aqp8, Aqp9, Arap1, Arf5, Arfgap2, Arhgef19, Arhgef26, Arhgef37, Arl4d, Arl5a, Arsa, Asgr2, Asic5, Asl, Aspdh, Aspg, Aspscr1, Ass1, Tat,
Atf4, Atf5, Atg101, Atg13, Atg3, Atg5, Atg7, Atl2, Atl3, Atoh8, Atox1, Atp11c, Atp7b, Atp8b1, Atp9a, Avpi1, Avpr1a, Axin2, Azgp1, B2m, B3galt1, B4galnt1, Baat, Barx1, Bbc3,
Bbox1, Bcar3, Bccip, Bche, Bckdha, Bckdhb, Bcl3, Bco2, Bdh1, Bet1, Bfar, Bhmt, Bhmt2, Bloc1s5, Blvrb, Bmp1, Bmp10, Bmp2, Bmp5, Bnip1, Bnip3, Bri3bp, Bsg, Bst2, Btd,
Btf3, C1qa, C1qb, C1qc, C1rl, C2cd2, C6, C8a, C8b, C8g, Ca1, Ca5a, Ca8, Cables2, Cadm3, Cald1, Calm1, Caln1, Calr, Calu, Camk1d, Camk2b, Cant1, Capn8, Cpb2,
Carhsp1, Ca3, Cars1, Casp7, Cbs, Ccdc25, Ccnf, Ccs, Cct5, Cct8, Cd1d1, Cd207, Cd276, Cd302, Cd5l, Cdc34, Cdc42ep4, Cdc50b, Cdh2, Cdk5rap3, Cdo1, Cdv3, Cebpa, Cebpb, Cebpe, Cebpg,
Cela2a, Cenpm, Cept1, Cers2, CES3, Ces4a, Cfb, Cfh, Cfi, Cfp, Chchd10, Chchd2, Chid1, Chmp2a, Chn2, Chp1, Chst13, Chsy3, Cideb, Cimap1b, Cimip3, Clcc1, Clcn2, Cldn1, Cldn14,
Cldn3, Clec1b, Clec4f, Clec4g, Cln8, Clns1a, Clu, Cluh, Cmas, Cmtm8, Cnbp, Cnih1, Cnmd, Cnot8, Cnpy2, Col14a1, Col18a1, Col5a3, Colec10, Colec11, Colec12, Colgalt1, Comt, Cope, Cops5,
Cops6, Copz1, Coq8a, Coxfa4, Cp, Cped1, Cpn2, Cps1, Cpsf4, Creb3l3, Creg1, Creld1, Crem, Crip2, Crot, Csk, Csrp3, Ctdsp1, Scp2, Cth, Ctsb, Ctsc, Ctsh, Ctsl, Ctso,
Ctss, Ctsz, Cxadr, Cxcl12, Cxcl9, Cyb5a, Cyb5r3, Cpn1, Cyp17a1, CYP21A2, Cyp27a1, Cyp2e1, CYP2F1, Cyp2r1, Cyp2u1, Cyp39a1, Cyp4v3, Cyp7a1, Cyp7b1, Cyp8b1, Daam1, Daglb, Dars1, Dbi, Dcaf11,
Dcn, Dct, Ddi2, Ddost, Ddrgk1, Ddt, Ddx56, Decr2, Dennd4a, Dera, Derl1, Derl2, Desi1, Dexi, Dgat2, Dhcr24, Dhcr7, Dhdh, Dhrs1, Dhrs7, Dhx58, Diaph1, Dio1, Dipk2a, Dlc1,
Dmgdh, Dnajb2, Dnajc22, Dnajc25, Dnase1l3, Dnase2a, Dnase2b, Dop1b, Dpagt1, Gpt, Dpp3, Dpp4, Dpp9, Dpy19l1, Dpyd, Dpys, Dsc2, Dsg2, Dtx3l, Dus1l, Dusp6, E2f8, Ebp, Ebpl, Ece1, Echdc3,
Echs1, Eci1, Eci2, Ecm1, Edem1, Edem2, Edf1, Eef1a1, Eef1b2, Eef1d, Eef1g, Eef2, Eefsec, Eepd1, Efhd2, Efna1, Egfr, Egln2, Ehd3, Lbp, Ei24, Eif2s2, Eif3d, Eif3f, Eif3g,
Eif3i, Eif4a1, Eif4ebp1, Eif4ebp2, Eif4g1, Eif4h, Eif5a, Elane, Elovl2, Elovl5, Emc6, Emc9, Emg1, Endog, Enho, Epas1, Epb41l4b, Epha1, Epha2, Ephx1, Ephx2, Eppk1, Eprs1, Erap1, Erg28,
Ern1, Ero1b, Erp44, Esrp2, Etfa, Etfb, Etfbkmt, Etnk2, Etnppl, Eva1a, F10, F12, F13b, F7, F9, Faah, Fabp1, Fabp2, Fads1, Fads2, Fads6, Fah, Fam114a1, Fam124a, Fam20a,
Fam20c, Fam234b, Fam3c, Fam47e, Fas, Fau, Fbp1, Fbxo3, Fbxo31, Fbxo9, Fbxw9, Fcgrt, Fdft1, Fdps, Fdx1, Fermt2, Fetub, Fga, Fgb, Fgd6, Fgfr2, Fgg, Fgl1, Fhad1, Fhip2a,
Fkbp11, Fkbp8, Fmo5, Fn1, Fndc4, Folr2, Foxa1, Foxa2, Foxa3, Foxp4, Fpgs, Frat1, Ftcd, FTL, Fxyd1, Gaa, Gabbr2, Gadd45gip1, Galk1, Galm, Gamt, Gask1a, Gata4, Gata6, Gc,
Gbe1, Gcat, Gcdh, Gcgr, Gch1, Gchfr, Gcsh, Gdap2, Gdf2, Gemin2, Gfer, Gfra1, Ggcx, Ggt6, Galt, Gimd1, Gjb1, Gjb2, Glo1, Glrx5, Gls2, Gltpd2, Glud1, Glul, Glyctk,
Gnat1, Gne, Gnmt, Gnpnat1, Golga7, Golim4, Gorasp2, Got1, Got2, Gpat4, Gpihbp1, Gpld1, Gpr146, Gpr155, Gpsm2, Gpt2, Gpx1, Gramd1c, Gramd2b, Grb14, Grb7, Grhpr, Grn, Grpel1, Gsap,
Gsdmd, Gstk1, Gsto1, Gstt1, Gstz1, Gucd1, Gucy2c, Gypc, Gys2, H13, H2ac19, H6pd, Haao, Habp2, Habp4, Hacd3, Hacl1, Hadha, Hagh, Hal, Hamp, Hand2, Hao1, Hapln4, Haus4,
Hbs1l, Hc, Hcn4, Hcrtr2, Hdac11, Hdhd3, Hdlbp, Hebp1, Helz2, Hes6, Hfe, Hgd, Hgfac, Hgsnat, Hhex, Hjurp, Hjv, Hmbs, Hmgcl, Hmgcr, Hmgcs2, Hnmt, Homer2, Hopx, Hp,
Hpd, Hpgd, Hpn, Hpx, Hsd11b1, Hsd17b10, Hsd17b12, Hsd17b13, Hsd17b2, Hsd17b4, Hsd17b6, Hsd17b8, Hsd3b7, Hsf4, Hsp90b1, Hspb8, Htatip2, Hyal1, Dap, Idh1, Idnk, Ido2, Ier2, IFI27L2, Ifi35,
Ifih1, Ifnar2, Ift20, Igf1, Imp3, Igfals, Igfbp2, Igfbp4, Ikbke, Il17rc, Il18, Il1r1, Il1rap, Il4ra, Il6ra, Immp2l, Inca1, Inf2, Inhbc, Inhbe, Inmt, Insc, Insig1, Insig2, Iqgap2,
Irf1, Irf2, Irf3, Irf5, Irf7, Irf9, Isg15, Isoc1, Itga5, Itih1, Itih2, Itih3, Itih4, Iyd, Josd1, Kalrn, Kank2, Kcnab2, Kcnn2, Kdelr2, Keap1, Khk, Kif1c, Klb, Klf15,
Klkb1, Kmo, Kng1, Kpna2, Krt18, Krt8, Krtcap2, Kyat1, Kyat3, Kynu, Lamp2, Larp1, Larp1b, Lcat, Ldah, Ldha, Ldlr, Ldlrap1, Leap2, Lect2, Lgals3bp, Lgals8, Lgals9, Lgr5, Lhpp,
Lhx2, Lifr, Lin7a, Lipc, Litaf, Lman1, Lman2, Lmf1, Lonp2, Lpgat1, Lrg1, Lrit1, Lrit2, Lrp1, Lrp5, Lrrc3, Lrtm1, Lsm2, Lsm6, Lsr, Ltbr, Lum, Lurap1l, Ly6e, Lyn,
Lypla2, Lyve1, Macrod1, Mad2l2, Magix, Man1a, Man2a1, Maob, Map2k2, Map2k3, Gck, Gckr, Map7d1, Marco, Mars1, Masp1, Masp2, Mat1a, Mavs, Mbl2, Mcc, Mcfd2, Mcm10, Mctp2, Mdfic2,
Med8, Meiob, Mettl22, Mgll, Mgmt, Mgst1, Mia3, Mical2, Mid1ip1, Mims2, Mip, Mis12, Mix23, Mkrn2os, Mlxipl, Mlycd, Mmd, Mmp14, Mmp15, Mmp19, Mn1, Mnd1, Mocos, Mocs1, Mocs2,
Mogs, Morf4l1, Morf4l2, Mospd2, Mospd3, Mpnd, Mpst, Mpzl2, Mrap, Mrc1, Mreg, Mrpl14, Mrpl15, Mrpl17, Mrpl38, Mrpl52, Mrps10, Mrps12, Mrps18b, Mrps24, Mrps27, Mrps34, Mrps7, Mrto4, Msmo1,
Msr1, Msrb1, Mtarc2, Mtch2, Mtfp1, Mthfs, Mtnr1a, Mttp, Mvb12a, Mvk, Mydgf, Myo1b, Myo1e, Nmi, Myorg, Myrf, N4bp2l1, Naa10, Naa60, Naa80, Nab1, Nab2, Naca, Nadk, Nadk2, Nags,
Naprt, Nars2, Nat9, Drg1, Ndrg2, Neb, Necab1, Nectin1, Nectin2, Nek6, Nfix, Nfyb, Nifk, Ninj1, Nipsnap1, Nit2, Nlrc5, Nlrp12, Nmral1, Nnmt, Nop53, Nostrin, Notum, Npc1, Nploc4,
Cnp, Npr2, Nqo2, Nr0b2, Nr1h3, Nr1i2, Nr1i3, Nr2f6, Nr5a2, Hrg, Nrn1, Nrp1, Nrxn1, Nsmf, Nsun2, Ntn3, Nucb1, Nudt1, Nudt7, Nxpe2, Oaf, Oat, Oaz1, Ociad2, Ogfr,
Oit3, Olfml1, Olig1, Onecut2, Optn, Orm1, Ormdl1, Ormdl2, Ormdl3, Os9, Osbpl1a, Osgin1, Otc, Otulin, P2rx4, P2ry2, P2ry4, P4hb, Pa2g4, Pacsin3, Pah, Palmd, Paox, Pard3, Parp12,
Parp16, Parp9, Pcbd1, Pcdh1, Pcsk6, Pcsk9, Pctp, Pcyox1, Pcyt2, Pdcd4, Pde3b, Pde4b, Pde6c, Pdia4, Pdia5, Pdia6, Pdk1, Pdlim1, Pemt, Perp, Pex11g, Pex13, Pex14, Pex16, Pex19,
Pex39, Pex5, Pex6, Pex7, Pfkfb1, Pfn1, Pgap2, Pgls, Pglyrp2, Pgm1, Pgrmc1, Phaf1, Phb2, Phlda1, Phyh, Phyhd1, Pi4k2a, Pid1, Pigr, Pik3ap1, Pilra, Pir, Pithd1, Pja1, Pkdcc,
Pklr, Pla1a, Pla2g12b, Pla2g15, Pla2g6, Plbd1, Plbd2, Plcxd2, Plekhg6, Plg, Plin2, Plin5, Plk3, Plod1, Plpp3, Pls3, Pltp, Plxnc1, Pm20d1, Pmf1, Pmm2, Pmvk, Pnkp, Pnpla7, Pnpo,
Rbp4, Pomp, Pon1, Pon2, Pon3, Pou2af2, Ppa1, Ppdpf, Ppib, Ppip5k2, Ppm1b, Ppp1r3b, Ppp1r3c, Ppp1r3g, Ppp2r5a, Ppp4c, Prdx1, Prdx4, Prdx5, Prelp, Prg4, Prkar2a, Prkcsh, Prkd3, Prlr,
Proc, Prodh2, Pros1, Proser2, Prox1, Proz, Prpf19, Prps1, Prpsap1, Prr16, Prxl2b, Prxl2c, Psd3, Psen2, Psma1, Psma2, Psma4, Psma5, Psma6, Psma7, Psmb1, Psmb10, Psmb2, Psmb3, Psmb4,
Psmb6, Psmb7, Psmb8, Psmb9, Psmc1, Psmc2, Psmd11, Psmd12, Psmd13, Psmd2, Psmd4, Psmd7, Psmd9, Psme1, Psme2, Pten, Ptges3, Ptgr3, Ptms, Ptp4a1, Ptpmt1, Pxdc1, Pxmp2, Pygl, Qdpr,
Qpct, Qprt, Qsox1, Rab32, Rab43, Rab5if, Rab9, Rabep1, Rack1, Rad23b, Raf1, Ramp1, Rap2a, Rap2c, Rapgef4, Raph1, Rarres1, Rarres2, Rbbp4, Rbp1, Rcbtb1, Rcl1, Rdh11, Rdh5, Reep6,
Rela, Reln, Repin1, Retreg2, Retreg3, Rfx4, Rgn, Rhod, Rhou, Rilp, Rmdn1, Rmdn2, Rnase4, Rnaseh2c, Rnd1, Rnd2, Rnf103, Rnf114, Rnf125, Rnf130, Rnf141, Zfp36, Rnf144b, Rnf149, Rnf19b, Rnf217,
Rnf39, Rnf4, Rnf43, Ropn1l, Rorc, Rp9, Rpl10, Rpl11, Rpl13a, Rpl14, Rpl18, Rpl18a, Rpl19, Rpl24, Rpl3, Rpl30, Rpl32, Rpl34, Rpl35, Rpl36al, Rpl37a, Rpl38, Rpl39, Rpl4, Rpl41,
Rpl6, Rpl7, Rpl8, Rpl9, Rplp0, Rplp1, Rplp2, Rpn2, Rpp25l, Rps10, Rps11, Rps13, Rps14, Rps15, Rps16, Rps18, Rps2, Rps20, Rps25, Rps26, Rps27a, Rps27l, Rps3, Rps3a1, Rps4x,
Rps5, Rps6, Rps7, Rps8, Rps9, Rpsa, Rras, Rrbp1, Rspo3, Rtf2, Rtp3, Rtp4, Rxra, Rxrg, S100a13, S1pr1, S1pr5, Saa4, Sar1b, Sardh, Sds, Sc5d, Scap, Scarb1, Scarb2,
Scly, Sco2, Sdc1, Sdc2, Sdc3, Sdc4, Sdf4, Sdr42e1, Sdr9c7, Sdsl, Sec14l2, Sec16b, Sec23a, Sec24a, Sec24d, Sec61a1, Sec61b, Sec63, Selenof, Selenoi, Selenoo, Selenop, Selenow, Selp, Sema4g,
Sephs2, Septin9, Serbp1, Serinc5, Serp1, Serpina10, Serpina12, Serpina6, Serpina7, Serpina9, Serpinc1, Serpind1, Serpinf1, Serpinf2, Serping1, Sgf29, Sgpl1, Sh3bgrl, Shc1, Shf, Shfl, Shld2, Shmt1, Shpk, Shroom1,
Shtn1, Siae, Sidt2, Sigmar1, Sil1, Slc10a1, Slc15a5, Slc16a10, Slc17a2, Slc17a4, Slc17a8, Slc19a2, Slc1a2, Slc20a2, Slc22a15, Slc25a1, Slc25a13, Slc25a15, Gda, Slc25a20, Slc25a22, Slc25a23, Slc25a44, Slc26a1, Slc27a5,
Slc29a1, Slc2a2, Slc2a9, Slc30a10, Slc31a1, Slc35b2, Slc35d1, Slc35d2, SLC35E2B, Slc38a2, Slc38a3, Slc38a4, Slc38a7, Slc39a14, Slc39a4, Slc39a7, Slc40a1, Slc43a1, Slc46a1, Slc46a3, Slc49a4, Slc66a2, Slc6a13, Slc7a2, SLCO1B3,
Slco2a1, Slco2b1, Smap2, Smarcd2, Smim13, Smlr1, Smoc1, Smu1, Snap47, Snd1, Sntb1, Snx10, Soat2, Socs3, Sod1, Sorbs2, Xdh, Sord, Sox5, Sox9, Spast, Spata22, Spata2l, Spc24, Spcs2, Sphk2,
Spon2, Spop, Sppl2a, Sprn, Spryd4, Sqor, Sra1, Srd5a1, Srpra, Srrm4, Ssbp3, Ssr2, Ssr4, St3gal1, St3gal3, St3gal4, St3gal5, St6gal1, St6galnac6, Stab2, Stap2, Stard10, Stard13, Stard4, Stat1,
Stat2, Stat3, Stat5b, Stau1, Stbd1, Steap3, Steap4, Stim1, Stk11, Stk4, Stmp1, Stom, Strap, Stt3a, Sult1a1, Sult1b1, Surf4, Susd4, Sys1, Syt1, Tacr1, Tap1, Tapbp, Tapbpl, Tars1,
Tbc1d2b, Tbx20, Tbx3, Tcea3, Tcirg1, Tcp1, Tdo2, Tedc2, Tenm3, Tex2, Tff3, Tfpi2, Tfr2, Tgds, Tgfa, Tgfbi, Thrsp, Tifa, Timcc, Timm8a1, Timmdc1, Tinagl1, Tirap, Tk1, Tkfc,
Tlcd2, Tlcd4, Tle5, Tlr5, Tm4sf4, Tm6sf2, Tm7sf2, Tmbim1, Tmbim6, Tmcc1, Tmed5, Tmem131l, Tmem132e, Tmem150a, Tmem183a, Tmem205, Tmem219, Tmem220, Tmem238, Tmem243, Tmem248, Tmem256, Tmem37, Tmem38b, Tmem50a,
Tmem53, Tmem59, Tmem63b, Tmem86b, Tmem97, Tmie, Tmprss6, Tmt1b, Tmtc2, Tnfaip8l1, Tnfrsf1a, Tnfrsf1b, Tom1l2, Tomm70a, Tor1a, Tor1aip2, Tor2a, Lcp1, Tpbgl, Tpst1, Tpst2, Trabd, Tradd, Trafd1, Tram1,
Trh, Trim14, Trip4, Trpc4ap, Tspan12, Tspan31, Tspan4, Tst, Ttc23, Ttc36, Ttc38, Ttc39b, Ttc39c, Ttpa, Ttr, Ttyh2, Tuba1c, Tubb4a, Tubg1, Tut7, Txn1, Txn2, Txndc15, Txndc5, Txnrd2,
Tymp, Ube2g2, Ube2l6, Ubxn1, Ufc1, Uggt1, Ugp2, Ulk2, Umps, Unc93b1, Upb1, Uqcrq, Urad, Uroc1, Urod, Usf2, Usp14, Usp18, Utp3, Vcp, Vipr1, Vkorc1, Vkorc1l1, Vmo1, Vsig4,
Vtn, Vwce, Wbp1l, Wdr18, Wdr83os, Wdtc1, Whamm, Wnt2, Wrap73, Wrnip1, Xbp1, Xk, Xkr9, Yif1a, Yipf3, Ywhag, Zap70, Zbtb7b, Zc3hav1, Zcchc24, Zdhhc6, Zdhhc9, Zfand2b, Zfand4, Zfand6,
Zfhx4, Zfp385a, Zfp385b, Zfp524, Zfp598, Zfpm1, Zfyve21, ZNF707, Zpr1, Zranb1

Set: GSE157594 6 V 2 NICOTINAMIDE MOUSE
Study: GSE157594
